Gene set: CPD002 PC3 6H-pepstatin a-10.0
Species: Homo sapiens
Database: Enrichr library LINCS L1000 Chem Pert
Set type: genes differentially expressed after treatment with a drug or compound
Resource: https://clue.io/

Up-regulated or higher (30):
- ATP2C1 (ATPase secretory pathway Ca2+ transporting 1)
- MBNL1 (muscleblind like splicing regulator 1)
- QTGAL (queuosine-tRNA galactosyltransferase)
- OPLAH (5-oxoprolinase, ATP-hydrolysing)
- TXNRD1 (thioredoxin reductase 1)
- IFNA2 (interferon alpha 2)
- B3GALT1 (beta-1,3-galactosyltransferase 1)
- SACM1L (SAC1 like phosphatidylinositide phosphatase)
- SOX11 (SRY-box transcription factor 11)
- EDA2R (ectodysplasin A2 receptor)
- IL6ST (interleukin 6 cytokine family signal transducer)
- RAP1GAP (RAP1 GTPase activating protein)
- BAD (BCL2 associated agonist of cell death)
- SESN1 (sestrin 1)
- ACTL8 (actin like 8)
- ARIH2 (ariadne RBR E3 ubiquitin protein ligase 2)
- WASHC3 (WASH complex subunit 3)
- PI3 (peptidase inhibitor 3)
- BET1 (Bet1 golgi vesicular membrane trafficking protein)
- RNF19B (ring finger protein 19B)
- SPINK2 (serine peptidase inhibitor Kazal type 2)
- TCTA (T cell leukemia translocation altered)
- KLHL21 (kelch like family member 21)
- AK2 (adenylate kinase 2)
- ITGA2B (integrin subunit alpha 2b)
- FRMPD4 (FERM and PDZ domain containing 4)
- G3BP1 (G3BP stress granule assembly factor 1)
- FRMPD1 (FERM and PDZ domain containing 1)
- BBS4 (Bardet-Biedl syndrome 4)
- HCG4B (HLA complex group 4B)

Down-regulated or lower (39):
ACAA2, ANGPT2, ANK2, BAZ2A, BLMH, CCR1, COPZ1, DEFB1, DNASE2, DPY19L2P2, DUSP3, FLT1, GET1, GRIK1, H2BC8, HAT1, HMOX1, LYN, MAPK13, NR3C1, NRG1, NTRK2, PARD3, SMYD3, TOX4,
WASHC4, ZNF10, ZNF783, ZNF787, ZNF79, ZNHIT1, ZNHIT2, ZNHIT3, ZNHIT6, ZRSR2, ZSCAN12, ZSCAN16, ZYX, ZZEF1
